PLCE1
Homo sapiens, Enrichr library LINCS L1000 CRISPR KO Consensus Sigs

Set type: genes differentially expressed after knockdown, knockout, mutation or overexpression of the named gene
Resource: https://maayanlab.cloud/sigcom-lincs/#/Download

Up-regulated or higher (244):
AADAC, ABCB1, ADAR, ADIPOR2, AEBP1, ALDH8A1, ALOX5, AMIGO2, ANXA3, AQP3, ARNT2, ASPN, ASS1, ATF3, ATP9A, AUP1, BAZ2B, BPHL, BRD2, BST2, BTBD3, C3, CASP10, CASP8, CCL20,
CCL8, CD55, CDH17, CDKN1A, CEACAM6, CFB, CFTR, CHAC1, CHMP4A, CHN2, CHST15, CILP, CLDN1, CLEC2B, CLGN, CLIC5, CNPY2, COL10A1, COL11A1, COMP, COQ8A, CRHBP, CRISPLD2, CSF3R, CTSA,
CXADR, CXCL10, CXCL11, CXCL9, DCN, DDX42, DEFB1, DIPK1A, DKK3, DMTF1, DNAJA1, DNAJA3, DPYSL3, DTX4, EFNA1, EGFL6, ELF4, EPCAM, EPYC, FA2H, FCGR2A, FGFR2, FILIP1L, FKBP4, FNDC3A,
FNDC3B, FOXO1, FRMD4B, FRY, GABRE, GADD45A, GADD45B, GALNT14, GAREM1, GATA6, GCH1, GCNT3, GDF15, GLS, GNAS, GOLM1, GREM1, HERC5, HERC6, HGF, HMGCS1, HMOX1, HOXD1, HSPA1A, HSPA2,
HSPA6, HSPH1, IFI27, IFI44, IFI44L, IFI6, IFIH1, IFIT1, IFIT3, IL18, IL6R, INAVA, INHBE, IRF1, IRF7, IRF9, IRS2, ISG15, ITCH, JCHAIN, JUP, KIN, KLF5, KLF6, KLK10,
KLK11, KRT18, KRT8, LAMP1, LGALS3BP, LGALS4, LGR5, LIMK2, LIMS1, LUM, LY6E, LYPD1, MALL, MAP3K8, MGRN1, MMP7, MN1, MPHOSPH8, MSLN, MTUS1, MUC16, MX1, MX2, MYRF, NCOA2,
NEU1, NFE2L3, NFKBIE, NOX4, NPR1, NVL, OAS1, OAS2, OAS3, OASL, OLR1, ORC1, OSBPL10, PANX1, PCK1, PCNA, PCSK5, PDE10A, PDZK1IP1, PELI2, PERP, PFKFB3, PFKP, PIEZO1, PIK3CD,
PKP2, PLAAT3, PLXNB2, PLXNC1, POF1B, PON3, PPARG, PPL, PROM1, PSMA7, PTGS2, QPCT, RAP1GAP2, RBMS1, RGS13, RRAD, RSAD2, RTP4, RUNX3, S100A4, SAMD9, SC5D, SETD5, SFN, SHC1,
SLC20A1, SLC38A2, SLC39A14, SLC39A8, SLC44A4, SLCO3A1, SLPI, SORL1, SOWAHC, SOX4, SP100, SP110, SPINK1, SPON1, SST, ST6GALNAC5, STAT1, STK10, TAP1, TCF12, TCIM, TDRD7, TENT5A, TFPI2, TLE4,
TMEM59, TMPRSS3, TNFAIP2, TNFAIP6, TNFRSF10B, TNFSF10, TOX3, TSPAN8, TUFT1, UBR7, USP18, USP6NL, WT1, WWC1, XAF1, YY1AP1, ZC3H12A, ZCCHC14, ZMYM2

Down-regulated or lower (247):
ABCA5, ABHD10, ABHD6, ACP6, ADGRE1, ADH5, ADI1, ADK, AGK, AK5, AKR7A2, AKR7A3, ANGPT1, ANO10, ANP32E, ANXA6, AQP4, ARB2A, ARMCX2, ATN1, ATP1A2, ATP6V0E2, BCL2, BEX1, BIRC5,
BNIP3, BNIP3L, BPGM, C2CD5, CA11, CA12, CA9, CAMK2N1, CAPN6, CAT, CAV1, CAV2, CBR3, CCDC85B, CCK, CD177, CD248, CD3D, CD3E, CD59, CD8A, CD9, CDCA4, CDH3, CETN2,
CHI3L2, CHRDL1, CIT, CKB, CLIC3, CLU, COL1A2, COL6A3, CPNE3, CRTAP, CTSZ, CYBRD1, DAB2, DCXR, DHDDS, DKK1, DLD, DLG5, DLGAP5, DLK1, DNASE1L3, DPYSL2, DSTN, ECI2, EFEMP1,
EFHD1, ELN, EMX2, ENO2, ENPP2, FABP7, FAM107A, FAM162A, FAM3C, FASN, FBXW2, FCGBP, FEZ1, FLOT2, FST, FSTL1, FTO, GALNT11, GBE1, GFAP, GJA1, GLIPR1, GLUL, GPM6B, HAS2,
HMGB3, HNRNPA3, HOXB2, HOXC8, HPRT1, HSPB6, ID3, IGFBP6, ITGB2, ITGB3BP, ITM2A, ITPR1, KCNS1, KDSR, KLF9, LDB2, LEFTY1, LEPR, LGALS1, LMO3, LPAR1, LPXN, LRRN3, LTBP1, LTF,
LYPLA1, MAP2K6, MAPT, MDFIC, MEIS1, METRN, MGP, MLLT11, MME, MMP12, MMP9, NAE1, NAMPT, NDP, NDRG2, NEBL, NEFH, NES, NNAT, NQO1, NRCAM, NREP, NRIP3, NRN1, NT5DC2,
NTRK2, NUDT11, NUDT2, OLFM1, OPA1, PADI2, PAGE4, PAK1IP1, PAMR1, PCK2, PCP4, PDP1, PEG3, PHKA1, PIR, PLCD1, PLK1, PLP1, PLPP3, PLTP, POLE2, POSTN, PPBP, PPP1CB, PPP3CB,
PRDX2, PRKACA, PRKAR2B, PRKDC, PSIP1, PTHLH, PTN, PTP4A2, PTPRN2, PTX3, PWP1, PYGL, RAB11A, RCAN1, RGS10, RPS4Y1, RPS6KA1, RTL8C, RTN2, SCARA3, SDHAF3, SEH1L, SELENOP, SERPINA3, SH3BGR,
SHISAL1, SIDT1, SIRT3, SLC17A7, SLC30A9, SLC39A6, SLC47A1, SLC6A8, SLIT2, SNAP25, SNCAIP, SORD, SOX2, SPCS3, SRC, SRGN, SRI, SRP72, SRPX, STC2, STEAP1B, STEAP3, STOM, SUCLG2, SULT1B1,
SYT1, TACC1, TAGLN3, TCL1A, TF, TGFBR2, THBD, TMEM158, TMEM168, TMEM38B, TMT1A, TNC, TPM4, TRPS1, UBE2N, VSNL1, WSB2, WWTR1, ZIC1, ZNF226, ZNF423, ZNF589
